Signature: FGF2
Species: Homo sapiens
Database: PTMsigDB
Category: sites that change under a treatment, curated by PhosphoSitePlus

Proteins with sites that go up (10):
- AKT1 (AKT serine/threonine kinase 1): S473 up; PMID 16185843, 16641227, 12384403
- CDK5 (cyclin dependent kinase 5): Y15 up; PMID 19658100, 21437283
- DLG3 (discs large MAGUK scaffold protein 3): Y673 up; PMID 19658100, 21437283
- EPHA2 (EPH receptor A2): Y772 up; PMID 19658100, 21437283
- HNRNPA1 (heterogeneous nuclear ribonucleoprotein A1): Y357 up; PMID 19658100, 21437283
- LRP6 (LDL receptor related protein 6): S1490 up; PMID 22558232, 25640183
- MAPK14 (mitogen-activated protein kinase 14): Y182 up; PMID 16000370, 21437283
- PTPRA (protein tyrosine phosphatase receptor type A): Y798 up; PMID 19658100, 21437283
- SHC1 (SHC adaptor protein 1): Y427 up; PMID 19658100, 21437283
- SPRY2 (sprouty RTK signaling antagonist 2): Y55 up; PMID 15637081, 15564375, 17255109, 16000370
